Organism: Homo sapiens
Source: Harmonizome dataset Carcinogenome Chemical Perturbation Carcinogenicity Signatures
Set type: small molecule perturbation
Association: gene-small molecule perturbation associations by differential expression of gene following small molecule perturbation
Measurement: gene expression by L1000 assay

Increased expression (47):
MYLK, PNKP, HERC6, AMDHD2, ATP11B, P4HTM, ABCC5, PPARG, NR1H2, VAV3, INPP4B, LCN2, STIMATE, MOK, AGL, LOC122526780, CEP57, XPNPEP1, MAP3K4, IKZF1, NR3C1, KAT5, TIMP2, ANO1, NUDT9,
CHPF2, CCDC85B, TBXA2R, CYTH2, DPH2, MCM3, JRKL, C1QA, ADD3, SYNE2, GRWD1, CCNA1, ALDOC, NXF3, CDK6, WDR6, BCL7B, UBFD1, IQGAP2, PTOV1, GZMH, CCL5

Decreased expression (67):
- TARBP1 (tRNA guanosine 2 -O-methyltransferase TARBP1)
- IARS2 (isoleucyl-tRNA synthetase 2, mitochondrial)
- MRPS2 (mitochondrial ribosomal protein S2)
- TRIB3 (tribbles pseudokinase 3)
- LDHD (lactate dehydrogenase D)
- ST6GALNAC2 (ST6 N-acetylgalactosaminide alpha-2,6-sialyltransferase 2)
- SLC7A5 (solute carrier family 7 member 5)
- CNDP2 (carnosine dipeptidase 2)
- DERA (deoxyribose-phosphate aldolase)
- TLCD3A (TLC domain containing 3A)
- FGFR4 (fibroblast growth factor receptor 4)
- ZNF586 (zinc finger protein 586)
- PLEKHJ1 (pleckstrin homology domain containing J1)
- CDC20 (cell division cycle 20)
- KDM3A (lysine demethylase 3A)
- CRELD2 (CRELD disulfide isomerase 2)
- CGRRF1 (cell growth regulator with ring finger domain 1)
- FAIM (Fas apoptotic inhibitory molecule)
- MTA1 (metastasis associated 1)
- CERK (ceramide kinase)
- CDC25B (cell division cycle 25B)
- GDF15 (growth differentiation factor 15)
- PECR (peroxisomal trans-2-enoyl-CoA reductase)
- RFNG (RFNG O-fucosylpeptide 3-beta-N-acetylglucosaminyltransferase)
- PKIG (cAMP-dependent protein kinase inhibitor gamma)
- ZMIZ1 (zinc finger MIZ-type containing 1)
- PCNA (proliferating cell nuclear antigen)
- TCTN1 (tectonic family member 1)
- ISOC1 (isochorismatase domain containing 1)
- ANKRD10 (ankyrin repeat domain 10)
- RPIA (ribose 5-phosphate isomerase A)
- CCNB2 (cyclin B2)
- SCAND1 (SCAN domain containing 1)
- CDKN1B (cyclin dependent kinase inhibitor 1B)
- CIAPIN1 (cytokine induced apoptosis inhibitor 1)
- EIF5 (eukaryotic translation initiation factor 5)
- TSEN2 (tRNA splicing endonuclease subunit 2)
- SLC25A13 (solute carrier family 25 member 13)
- CDC45 (cell division cycle 45)
- GFOD1 (Gfo/Idh/MocA-like oxidoreductase domain containing 1)
- USP6NL (USP6 N-terminal like)
- DHRS7 (dehydrogenase/reductase 7)
- RAI14 (retinoic acid induced 14)
- FBXL12 (F-box and leucine rich repeat protein 12)
- IER3 (immediate early response 3)
- WASHC4 (WASH complex subunit 4)
- TIGAR (TP53 induced glycolysis regulatory phosphatase)
- TKT (transketolase)
- LSM5 (LSM5 homolog, U6 small nuclear RNA and mRNA degradation associated)
- AP1S1 (adaptor related protein complex 1 subunit sigma 1)
- ZW10 (zw10 kinetochore protein)
- FASTKD5 (FASTK mitochondrial RNA regulator 5)
- UGT2A3 (UDP glucuronosyltransferase family 2 member A3)
- EEIG1 (estrogen-induced osteoclastogenesis regulator 1)
- FBXL6 (F-box and leucine rich repeat protein 6)
- PTK2 (protein tyrosine kinase 2)
- RSPH10B2 (radial spoke head 10 homolog B2)
- TXNRD1 (thioredoxin reductase 1)
- SMPD4 (sphingomyelin phosphodiesterase 4)
- TRAF5 (TNF receptor associated factor 5)
- S100A14 (S100 calcium binding protein A14)
- PRDM4 (PR/SET domain 4)
- BMAL1 (basic helix-loop-helix ARNT like 1)
- BBS7 (Bardet-Biedl syndrome 7)
- TFB2M (transcription factor B2, mitochondrial)
- GGCT (gamma-glutamylcyclotransferase)
- SLC75A1 (solute carrier family 75 member 1)

Gene set: CRCGN012_HEPG2_24H:K05
2-chloroacetophenone 2.52 um perturbation at 24 h in HEPG2 (Carcinogenome)
